Organism: Homo sapiens
Source: Enrichr library LINCS L1000 Chem Pert Consensus Sigs
Set type: genes differentially expressed after treatment with a drug or compound
Resource: https://maayanlab.cloud/sigcom-lincs/#/Download

Up-regulated or higher (245):
GPRC5B, SMAD1, GABBR1, PTH2R, CXCL9, FCER1A, NACC2, LSS, SDC1, TNS1, MFAP5, PKD2, SYT1, MAGEF1, KANK2, CENPF, NINL, MACF1, INPP4A, POSTN, GATM, RUNX1T1, MRPS2, PCDH9, VPREB3,
DHTKD1, ADH1B, TKT, DPYSL2, ACSL1, CUX1, QPCT, PCCB, ITGA4, CES1, SPARC, TNFSF13, SNAP25, FASN, ATP8A1, SGK1, RAD51C, FBLN5, SOX11, FLRT3, CRISP3, PIGB, SLC3A1, ARNT2, MYH10,
KCNJ16, PCBP2, SNCA, MGLL, MET, KRT7, STIMATE, ELANE, SEMA6A, HMGCS1, EMX2, GGT1, ZMAT3, GUCY1A1, SIRPA, ANK3, ARG2, GALNT7, MAFB, SORBS2, DTX4, PLN, RGS5, AOX1, BASP1,
HLA-DPA1, CENPU, PEA15, KCTD12, DMXL2, EPB41L3, ALCAM, STON1, CALD1, CD302, HPCAL1, PHYH, CDC42EP3, EHBP1, ITGB7, HNRNPA1, CD70, KRT81, GALNT11, FZD2, SMARCC2, S100A9, STUB1, SLC38A1, IPO9,
PHGDH, ANPEP, S100A8, PFN1, THEMIS2, ZNF12, TLR4, SCG5, ATP6V0E2, TSC22D2, FGF13, DST, LGALS2, IGF1, IARS2, GNAS, DNMT3A, CD320, NPY1R, GRIA2, TCN1, SCPEP1, LMO3, TOP2A, NOX4,
CAMK2G, PON3, TSPYL4, GIMAP6, ALDH1A1, CCL19, AZGP1, GIMAP4, PNMA2, S100A12, DHCR24, ITGA3, DPYD, TRAF5, CAP2, CRYAB, CHGB, PCP4, SSBP2, DCLK1, FILIP1L, NELL2, CASP10, MS4A6A, SLC7A7,
DACH1, POU2AF1, MGP, PNMA8A, ARHGAP29, RNF167, PLXNC1, TMX4, NME4, SLC37A4, LMCD1, AKR1C3, PAK1, IRAK3, NR2F2, SHMT1, MKNK2, TBC1D9, FBXL7, CEP68, NUPR1, CX3CR1, NUAK1, CRK, PDZK1IP1,
PRKACB, NUSAP1, RTN1, RARRES2, CYFIP2, INAVA, PTGIS, EHD3, RIMS3, EXT1, CTSA, RHOBTB3, CADPS2, G6PD, CENPE, CCR2, USP13, CBX5, CXCL12, CPE, ASPM, TFEC, CD79A, C7, PRUNE2,
FMO1, CTBP2, PTPRM, NBEA, GULP1, FGL2, PLXNB2, ANK2, PAX5, RPS4Y1, FRY, EMP2, EEF1A2, PXDN, ROR1, IFI16, GPNMB, CFI, PHACTR2, RBMS1, RNF130, FGG, PLAAT3, ABLIM3, FHL1,
LIMCH1, CDC25B, VCAN, LDOC1, TRIB3, BAZ2B, PBX1, NFASC, PRKCA, BLNK, ORC1, NEFM, PLCB4, GPD1L, EPHB4, RNASE6, LPIN1, ZEB2, DDAH1, MAMLD1

Down-regulated or lower (248):
ABCA5, ABCG1, ACAN, ADGRE5, ADM, ANO1, APOO, ARL1, ARL3, ASCL1, ATF3, ATP1B3, ATP5PB, ATP8B1, AVPI1, B4GALT4, BCAS2, BCL2A1, BCL3, BIRC3, BMP5, BPGM, BPHL, CA12, CASP2,
CCDC68, CCL20, CD163, CD248, CD300A, CD69, CD9, CDH1, CDKN2A, CGA, CGRRF1, CIB1, CLDND1, CLEC2B, CNIH1, COL2A1, COL3A1, COL6A2, COX7A2, COX7B, CREM, CRY1, CSTB, CTNNB1, CTSK,
CXCL2, CXCL3, CXCL5, CXCL8, CYBA, DLK1, DNAJB9, DNALI1, DPM1, DRC9, DSP, DYNLT1, E2F2, EFNA1, EIF5A, EMP1, EPCAM, EVA1B, EYA2, EZR, F2RL1, FABP5, FAM162A, FBN2, FCGBP,
FGFR1, FKBP10, FKBP14, FKBP1B, FOSB, FOXD1, FST, FXYD3, GABRP, GLA, GLO1, GMDS, GOLT1B, GPX2, GSTO1, HES1, HILPDA, HLA-B, HMG20B, HMOX1, HNRNPL, HOXB5, HOXB6, HSPA1A, HSPA8,
HTRA1, ID1, ID2, ID3, IER3IP1, IFI27, IFI6, IFITM1, IFT25, IL1RN, IL6ST, ITGAV, JUNB, KDM3A, KLF5, KLHL21, KLK10, KRT13, KRT14, KRT17, KRT23, KRT5, LAMC2, LAPTM5, LDHA,
LOX, LPAR1, LPL, LSM5, LTBP1, MAFF, MIA, MLF1, MMD, MMP10, MMP12, MMP19, MMP9, MNAT1, MRPL13, MRPS30, MSX1, MT1E, MT1G, MT1HL1, MT1M, MT1X, MUC16, MYBPC1, NCK1,
NDUFB5, NFU1, NID2, NME5, NT5E, P4HA1, PCOLCE, PDCD10, PENK, PERP, PGK1, PIGP, PKP2, PLGRKT, PLOD2, PLPP2, PNO1, PRKAA1, PRKCQ, PRRX2, PSMA5, PSMD4, PTGES, PTX3, RAB11FIP1,
RAB20, RAB25, RABEPK, RAMP1, REEP5, RELB, RGCC, RGS1, RGS10, SAR1B, SAT1, SCGB2A1, SCRG1, SDC4, SEC24A, SELE, SELENOF, SELENOW, SERPINA3, SERPINB5, SERPINH1, SH3BGR, SIK1, SIRT3, SKP1,
SLC12A2, SLC2A3, SLC31A1, SLC7A2, SNAI2, SNRPG, SOD2, SPARCL1, SRGN, SRPX2, SSR1, SSR3, SST, STK10, STK17A, STT3A, TAP1, TBX3, TBXA2R, TCF7, TFF3, TFRC, TMEM100, TMEM14B, TMEM231,
TMEM38B, TMEM59, TNFAIP3, TPM2, TSPAN1, TSPAN3, TSPAN8, TUBB2A, TUBB2B, TVP23B, TXN, TXNL1, UGCG, UPK1B, VCAM1, WFDC1, WNT5A, XK, ZFP36, ZNF586, ZNF587, ZNF721, ZSCAN18

Gene set: LY-2228820
